# AZD-8055_C32

Organism: Homo sapiens
Source: Harmonizome dataset Tahoe Therapeutics Tahoe 100M Perturbation Atlas
Set type: drug perturbation
Association: gene-drug perturbation associations by differential expression of gene following drug perturbation
Measurement: gene expression by RNA-seq

AZD-8055 perturbation in C32 cell line (Tahoe Therapeutics)

Increased expression (100):
- VIM (vimentin)
- FN1 (fibronectin 1)
- GAPDH (glyceraldehyde-3-phosphate dehydrogenase)
- MAGI2 (membrane associated guanylate kinase, WW and PDZ domain containing 2)
- TIMP3 (TIMP metallopeptidase inhibitor 3)
- AKAP12 (A-kinase anchoring protein 12)
- ACTG1 (actin gamma 1)
- POLR2A (RNA polymerase II subunit A)
- GBE1 (1,4-alpha-glucan branching enzyme 1)
- NAV1 (neuron navigator 1)
- GPC6 (glypican 6)
- HSPA5 (heat shock protein family A (Hsp70) member 5)
- ENO1 (enolase 1)
- SLC5A3 (solute carrier family 5 member 3)
- CD109 (CD109 molecule)
- IGFBP5 (insulin like growth factor binding protein 5)
- NDRG1 (N-myc downstream regulated 1)
- CUX1 (cut like homeobox 1)
- IFRD1 (interferon related developmental regulator 1)
- EGR1 (early growth response 1)
- LRRC23 (leucine rich repeat containing 23)
- ZSWIM6 (zinc finger SWIM-type containing 6)
- SFTPA2 (surfactant protein A2)
- HSP90B1 (heat shock protein 90 beta family member 1)
- MCL1 (MCL1 apoptosis regulator, BCL2 family member)
- NPAS2 (neuronal PAS domain protein 2)
- ITPR1 (inositol 1,4,5-trisphosphate receptor type 1)
- DST (dystonin)
- INTS6 (integrator complex subunit 6)
- NAV3 (neuron navigator 3)
- NPC1 (NPC intracellular cholesterol transporter 1)
- STXBP1 (syntaxin binding protein 1)
- EMP1 (epithelial membrane protein 1)
- GDF15 (growth differentiation factor 15)
- CTTNBP2 (cortactin binding protein 2)
- FOSB (FosB proto-oncogene, AP-1 transcription factor subunit)
- SLC9A1 (solute carrier family 9 member A1)
- PABPC1 (poly(A) binding protein cytoplasmic 1)
- LGALS3 (galectin 3)
- LMNA (lamin A/C)
- KTN1 (kinectin 1)
- NEDD4L (NEDD4 like E3 ubiquitin protein ligase)
- APLP2 (amyloid beta precursor like protein 2)
- HILPDA (hypoxia inducible lipid droplet associated)
- S100A6 (S100 calcium binding protein A6)
- BACE2 (beta-secretase 2)
- EHBP1 (EH domain binding protein 1)
- MYO1E (myosin IE)
- SEPTIN9 (septin 9)
- MRPS6 (mitochondrial ribosomal protein S6)
- PFKFB4 (6-phosphofructo-2-kinase/fructose-2,6-biphosphatase 4)
- PALM2AKAP2 (PALM2 and AKAP2 fusion)
- AHNAK (AHNAK nucleoprotein)
- NAV2 (neuron navigator 2)
- FOS (Fos proto-oncogene, AP-1 transcription factor subunit)
- ADM (adrenomedullin)
- CD44 (CD44 molecule (IN blood group))
- TLE4 (TLE family member 4, transcriptional corepressor)
- ESYT2 (extended synaptotagmin 2)
- JUN (Jun proto-oncogene, AP-1 transcription factor subunit)
- SQSTM1 (sequestosome 1)
- ST3GAL1 (ST3 beta-galactoside alpha-2,3-sialyltransferase 1)
- HLA-B (major histocompatibility complex, class I, B)
- PITPNC1 (phosphatidylinositol transfer protein cytoplasmic 1)
- FUS (FUS DNA/RNA binding protein)
- DYNC1H1 (dynein cytoplasmic 1 heavy chain 1)
- SLC2A3 (solute carrier family 2 member 3)
- SEMA4A (semaphorin 4A)
- PLIN2 (perilipin 2)
- GOLGB1 (golgin B1)
- MTHFD1L (methylenetetrahydrofolate dehydrogenase (NADP+ dependent) 1 like)
- DIAPH2 (diaphanous related formin 2)
- CALU (calumenin)
- ZBTB20 (zinc finger and BTB domain containing 20)
- PARVB (parvin beta)
- TBC1D22A (TBC1 domain family member 22A)
- LDHA (lactate dehydrogenase A)
- HERC4 (HECT and RLD domain containing E3 ubiquitin protein ligase 4)
- HSP90AA1 (heat shock protein 90 alpha family class A member 1)
- NASP (nuclear autoantigenic sperm protein)
- ORAI2 (ORAI calcium release-activated calcium modulator 2)
- TPT1 (tumor protein, translationally-controlled 1)
- IGFBP3 (insulin like growth factor binding protein 3)
- SPTAN1 (spectrin alpha, non-erythrocytic 1)
- HLA-E (major histocompatibility complex, class I, E)
- SEMA5A (semaphorin 5A)
- SPDYA (speedy/RINGO cell cycle regulator family member A)
- ZMIZ1 (zinc finger MIZ-type containing 1)
- TNRC6B (trinucleotide repeat containing adaptor 6B)
- RABGEF1 (RAB guanine nucleotide exchange factor 1)
- ARFGAP3 (ARF GTPase activating protein 3)
- NPM1 (nucleophosmin 1)
- IRS2 (insulin receptor substrate 2)
- ASPM (assembly factor for spindle microtubules)
- SHISA5 (shisa family member 5)
- ATP1A4 (ATPase Na+/K+ transporting subunit alpha 4)
- VGF (VGF nerve growth factor inducible)
- CEMIP2 (cell migration inducing hyaluronidase 2)
- TMEM158 (transmembrane protein 158)
- FGF13 (fibroblast growth factor 13)

Decreased expression (100):
NAMPT, LEF1, HIF1A, IMMP2L, ACSL3, SERPINE2, PTPN12, UBR5, TNFRSF19, EGLN1, TNNC1, PI15, INPP4B, ASPH, RTN4, MDM2, SPRED1, AHR, LUC7L2, CPEB2, CDC73, RBPJ, SRPK2, CHSY1, HIVEP3,
KMT2E, FMN1, NUP58, FNDC3B, WWTR1, RBMS3, PCDH7, OXR1, PPFIBP1, KMT2C, SERPINA3, TMEM178B, PHC2, RBM33, FOXJ3, RNF145, CALD1, RFX7, VMP1, XPO1, OGA, IFI16, MACROD2, B4GALT5, PRELID2,
NEK7, SNTB1, EPS8, PGK1, EYA1, ARL15, SREK1, GSN, CAPZA2, GPCPD1, PHF21A, TRA2B, PDE4D, UBE2D3, PDK3, EPHA3, INPP5F, SNX1, ZNF292, KHDRBS1, DDX17, GSK3B, KLHDC10, RBFOX2, ICAM1,
RCAN1, LUC7L3, MTPN, FAM91A1, TFG, PPME1, SNX13, MED15, CEP85L, MRTFA, SRI, CHD1L, FUBP1, CAPRIN1, TBL1XR1, GPAT3, WDR43, VGLL4, LRAT, HELZ, NBAS, IGFBP7, COG5, WDR45B, DCBLD2
